Organism: Mus musculus
Source: Enrichr library TF-LOF Expression from GEO
Set type: genes differentially expressed after knockdown, knockout, mutation or overexpression of the named gene
Resource: http://www.ncbi.nlm.nih.gov/geo/

Up-regulated or higher (316):
Fam149a, Dmd, Mxra7, Asb7, Kxd1, BM119756, Zbtb22, BB355918, Asrgl1, Snx14, Eif2s2, BB364454, Mef2a, Nedd4l, Rcan2, Ptprb, Rnf138, Ccdc180, Tnik, Endog, BB257461, Slc9a9, Zc2hc1c, Zbtb25, Ddb1,
D19Ertd132e, BG070099, Uri1, Ramp2, Tsen2, Ppp1r8, Zfand2a, Kidins220, Zscan21, Atpaf1, Taf9, BB203232, Ptprr, BM218868, Tsga10, Snupn, Tenm2, BB467915, Sec62, Numb, AI645535, BM293452, Btbd8, Guca1b, Psrc1,
Shisa5, Tsr2, Rxylt1, Thap12, Sec63, Tyw3, Pwp1, Cbr4, Slc25a10, BM115174, Smc1a, C87436, Eomes, AV264602, Snhg8, Fam161a, Usp47, Srr, Add1, 1700028E10Rik, BM221121, Nrf1, Atg13, Cfap97, Arhgap24,
Rrp1b, Dnajc8, Ssh1, Rims1, Ankrd33b, Eif3c, Egr1, Mid2, Nxnl2, Gdpd1, Rps7, 1810014B01Rik, C030014A21Rik, BG076149, Nol4, Cacul1, Skic8, Ssbp2, Cpt1a, Ap3m1, Stoml2, Blvra, Zfp386, Sorbs1, Mrpl58,
Stx18, Ncam1, Cept1, LTO1, Gm11696, Dhps, Mrpl22, BB477150, Eif3e, Hebp2, BB377181, C430003N24Rik, Acad11, Meis2, 1810009A15Rik, Smarce1, Zfyve9, Ccn4, Klhl13, 2610005L07Rik, Tti2, Zdhhc6, Upf3a, Kcnc4, Sfxn2,
Ginm1, Uqcrfs1, Cbln2, Tbc1d5, Hat1, Ift43, 2810021J22Rik, Kif13a, Slco1a4, Csrp1, Nrn1, Idh2, AI987944, Zmynd8, Med13l, BE979587, Rpl22, Sesn1, BB198440, Zfp78, Ndrg3, 8430429K09Rik, Fhod3, Nipa2, Osbpl1a,
Svil, BB051515, Nufip2, Polr1has, 1110050P16Rik, Mrps31, Rpl5, AW553510, A430108G06Rik, BB158810, Cmtr1, Epas1, BG069906, Pde6d, 6430709C05Rik, Esd, Hopx, Ints12, Ikzf2, Phka1, BM204661, Sap30bp, Plekha2, Herc4, Dph5,
4632418H02Rik, Ctbp1, Mtf1, Psme3ip1, Jak1, Mmgt1, Rnf170, Fscn2, Hacd3, BB388293, Srp72, Mapre1, Spdya, Rnf14, Sh3gl2, Fig4, BE635194, 6720477C19Rik, BE979921, Aff2, Nsmce4a, AW494074, C1qbp, 9930031P18Rik, Zfp157,
Tmco6, Coa8, Pdlim5, Rragc, Ddx52, BB114415, Iws1, Fbxl4, Wdr89, AW123332, BB466029, Esrrb, AW493584, AW495413, Zcrb1, Bud31, Armc10, Sike1, Thap4, Akr1a1, LOC100503055, AW536823, Xpnpep1, Bcor, 1700096K18Rik,
D9Ertd292e, BB534545, Stag1, Epb41l4a, Arhgap26, Atp6ap1, BE982890, Zfp277, Vta1, Wdr54, BM219178, Akr1e1, Ocrl, Smu1, 5830411K21RIK, Hmgxb4, Nudt16, 2810416A17Rik, H1f2, Cyb561a3, Klhdc3, Cyb5r3, BG074352, Abca13, Rpl26,
Exoc3, Adamts4, Optn, 2310050P20Rik, Trub2, Vps37c, Gulp1, Ncoa7, Cnga1, Mphosph8, Snn, Cops4, Insyn2a, Prkd3, Nol7, Cxcl12, Ankrd17, BB174589, 1700086O06Rik, Pdk1, BB162460, Alg13, Mrpl16, Grk2, Wwp1,
BG072151, Rmp24, Fech, Pex2, Zfp334, Ccz1, Odc1, Rmdn1, Arl15, Rpl4, BB283834, Sys1, Mterf2, Dmap1, Kcnq1ot1, GM3626, BB026958, Trpm3, AU041133, BG070640, Wars2, Myo16, Commd9, Ca5b, Epb41l2,
Slc18a2, Tmem19, Stard4, Gabrb3, Haus2, Hint3, Grhpr, BF318509, BB444561, D5Wsu152e, Brd8, AV380966, Brix1, Mllt3, BB358710, Meak7

Down-regulated or lower (176):
1435872_AT, 1700007L15Rik, 1700021P04Rik, 1810065E05Rik, 2510039O18Rik, 4930432J09Rik, 4930474A20Rik, 4930480K15Rik, 6330571C24Rik, 6330590E21Rik, 9030607L02Rik, 9130604C24Rik, 9330109K16Rik, 9330199F22Rik, A930028O11Rik, Aatk, Acsl3, Adrb2, Ahctf1, AK014911, AK016846, Ankrd10, Anks1b, Arid3a, Arl8a,
Art3, Atp6v0b, Atp6v0c, AV337604, BB260131, BB472447, BE628556, BE956787, BG067744, BQ174502, Brinp2, Btbd10, Btf3, Btg1, Camk1, Camk2b, Camk4, Ccdc91, Ccl28, Cd52, Cdv3, Celf3, Cep170, Cgnl1, Chchd7,
CML3, Cmtm3, Cntn4, Cp, Crebzf, Crtc3, Dll1, Dmtn, Dnaja1, Dnajc5b, Dock10, Drd1, Dus3l, E030011O05Rik, Eif1, Eif4g1, Ell2, Epm2aip1, Fam174a, Fam43a, Fgf3, Flcn, Fndc4, Foxh1, Foxj1,
Gad1, Gas1, Ggact, Gm16409, GM19420, Gm3150, Gm568, Gm7056, Gnao1, Gnl3l, Golph3, Gpm6a, Gskip, H1f0, Hmox1, Hormad2, Hspa1b, Hspa8, Htr7, Ifna1, Inpp5f, Kalrn, Kdelr2, Khdc4, Krt25,
Lbhd2, Lce1d, Lcor, LOC100504348, LOC100504949, Mapk8ip2, Marchf7, Marchf8, Mau2, Mib1, Morf4l2, Mt2, Mtus1, Myh8, Nab1, Nab2, Ndufc1, Nectin2, Neurl1a, Nnt, Nptx1, Nr2e1, Nr2f1, Nrep, Olfm1,
Opn1sw, Otop1, Pank1, Parp6, Pcdhb12, Pcdhb7, Pcnt, Pde1c, Peds1, Phf21b, Pim3, Plagl1, Pofut4, Ppm1d, Ptprd, Ran, Rbm24, Reep2, Rnf103, Rpsa, S100a14, Scn7a, Septin6, Serinc1, Sf3b1,
Slc35a2, Slc6a11, Slc9a2, Smarcb1, Spred2, Srsf12, Sun3, Syt4, Tbc1d1, Tcra, Tfrc, Tgfa, Timm50, Tmed7, Tmem191, Tmtc1, Tomm20, Topors, Trim66, Tspyl1, Ufsp1, Usp45, Vmn2r29, Ythdc1, Zcchc18,
Zmynd11

Gene list: egr1 20019881 retina lof mouse gpl1261 gds3607
Study: GDS3607
